# Ubr7 E3 H2Bk120 Tumor-Suppressor GSE93758 1

Organism: Homo sapiens
Source: Enrichr library RNAseq Automatic GEO Signatures Human
Set type: genes differentially expressed between conditions of a GEO RNA-seq study

Up-regulated or higher (250):
VGLL3, RIPOR2, RNF213, CMPK2, MT-ND1, PRRG4, PARP9, SLC39A1, MT-ND2, CFH, WBP2, SYNE2, PDK4, TG, TGFBR3, SYNPO2, ABCA5, SAMD9, STAT1, GADD45B, SORT1, GBP1, FOS, AMY2B, HDAC5,
IER2, SCNN1B, PHF1, MYO15B, TOM1, JRK, PARP14, IRF7, TCN2, SAA1, CXCL1, AP5B1, NFIC, DENND1B, EGR1, B2M, PCDH9, PDZD2, SVIL, MT1X, IFI44L, GALNT15, MR1, DSG3, GNPDA1,
FBLN1, PLSCR1, EPHX1, IFI35, LRRC37A4P, UBA7, SAA2, TRIM69, TACC2, BX004987.1, IFI27, SRD5A1, PIM3, ZNF395, OAS2, BST2, CLDN4, MT-ND4, DDX60, C3, BTN3A2, SERPINA3, HLA-C, DLG5, TENT5B,
ERRFI1, IFITM3, RRAGD, IRF9, IFI6, CRELD1, NAV2, TACSTD2, PDZK1IP1, ABCA3, ZBTB16, HERC6, THEMIS2, CYP1B1, LOX, CFLAR, IFIT3, CBX7, ZBTB20, IFIT2, HERC3, KLHL24, TMTC1, SECTM1, UBE2L6,
ADAR, CITED2, RIGI, CSF1R, OAS1, KRT16, IFITM1, GBP2, SPOCK1, PRODH, SOD2, IRS2, FYCO1, HLA-B, LAMB1, HLA-A, S100A8, CREBRF, MAFF, OASL, SGPP2, MAOA, SIPA1L2, ZHX2, MUC1,
SLC17A5, TIMP2, JUN, LYST, ARHGEF37, BTG1, DUSP3, IFIT5, FOXO1, TRMT9B, TGFBI, STAT2, ADM, PARP10, PLAUR, MAFB, EVC, GANC, BTN3A1, REV3L, HERC5, CLDN1, FBXO32, BCL2L11, FOXN3,
ACSS1, NLRC5, GPNMB, KMT2A, SAMHD1, ITGB8, MT-CYB, DSEL, FAXDC2, ZNF83, LAPTM5, PHC3, CAPN3, C1S, CYP4B1, ATP1B1, DSC2, HLA-F, RSAD2, IFI44, C1R, ADAMTSL4, BCL6, ISG15, TTLL3,
IFIT1, OCLN, ZFP36, MAP2, SRRM2, MT-ND5, EIF2AK2, CTSF, TRIM22, TAP1, BTN3A3, APOL6, KRT17, CHST2, ZBTB38, SELENOP, HLA-E, RAB11FIP1, NBPF19, PPTC7, CYBRD1, MMP7, FTL, OAS3, MME,
BIRC3, FOSL2, SLITRK5, LLGL2, H1-0, EZH1, SAMD9L, ZNF483, KDR, SPEN, ZC3H6, IFIH1, DDX60L, MRNIP, IL17RC, TRIM56, MT-ND4L, SCNN1G, FOSB, NPEPPS, HELZ2, TRANK1, SELENOM, STARD9, ANKRD33B,
DTX3L, ZKSCAN8, TSHZ2, AC007325.2, KRT10, PNPLA2, UBN2, HDAC9, DMKN, USP54, GPRC5A, ABLIM2, H1-10, HLA-V, MT-ATP6, TSPYL2, SLPI, GRINA, EHF, SLC44A2, JPH2, CFB, LMO7, KLF9, CXCL2

Down-regulated or lower (250):
NME2 RACK1 ELOVL6 TOP2B NPM1 LAD1 DHCR7 FDFT1 DUSP6 S100A2 MCM7 CTNNB1 ANLN EIF3C HMGA2 PSAT1 CSTA GAPDH HDGF HMMR FDPS CNN2 KLF10 SLC7A11 TPT1
GJB2 HSPA8 F3 OLA1 ITGB4 UHRF1 EIF3E EIF4B EEF1B2 RPL4 CCT3 SLC25A5 EEF2 LAMB3 SFN KIF14 EEF1A1 PYGB SRSF1 GALNT1 S100A14 OXCT1 IPO4 LRP8 NQO1
DDIT4 MVD ACLY ACTN1 ARPC2 TUBB6 TUBB4B EFNB1 TUBB LAMC2 ENO1 ITGA3 FLNB RPL13A PNP ERCC1 ASAP2 PGK1 INHBA EBP KIF20A PRKDC KRT7 RPS2 LTBP1
LMNA TMSB10 GFUS ACTG1 KRT18 SLC7A5 JAG1 ADAM15 LDHA SH3TC2 RPS8 IDI1 SLC20A1 CTSC CENPF LIMA1 PHGDH SCD CAPN2 RRM2 VIM CCT6A BHLHE40 CSE1L AHCY
BZW1 FADS2 RPL12 ASPM RPL22 LRRC59 ITGB1 HMGCR PPIA SHC1 GLUD1 COL17A1 EIF5A XDH EIF3L FBN2 CAP1 COL8A1 LMNB2 SULF2 COTL1 SLC16A3 ACSS2 SERPINE1 FERMT1
TUBA1B RPL6 RBM3 ARRDC4 SEPTIN9 IARS1 LDHB TAGLN2 IPO5 IQGAP3 TUBB3 CCNB1 EEF1G EIF4A1 VDAC1 TKT RPL7A CHMP3 TPM4 CD44 HSPD1 TXNDC5 PHLDA1 KIF23 ACAT2
KPNA2 ZBED2 TUBA1C CFL1 THBS1 ANGPTL4 RPL3 HSD17B12 SERPINE2 ACY1 FLNA RPS6 RPS3A VCAN TSPAN1 NIBAN2 HMGCS1 RPL7 TIMP1 IMPDH2 S100A16 RPL5 BTF3 DTL INSIG1
TPX2 RPL27A YBX1 ABCC3 RAN SLC25A3 TUBA1A EIF3H RPL10A RPS3 KRT14 SQLE FGFBP1 DSTN RPL21 MSN RPL15 TPM3 HSPA4 S100A10 PAQR5 RPL22L1 AMIGO2 RPS4X LDLR
ANXA2 FN1 PABPC1 NME1 PLP2 CCT5 CYP51A1 SERINC2 MSMO1 TRIB3 LGALS1 LIPG RPL14 C1QBP H3C2 MKI67 ITGA6 IGFBP2 AREG SDC1 PKM CAVIN1 HNRNPA1 ETV5 RPSA
RHOA EIF2S3 SHMT2 ACTR2 ASNS NOLC1 TOP2A GARS1 MT2A MYH9 FSCN1 NT5E DHCR24 SEC14L2 SCARB1 PFN1 WARS1 ALDOA TUBA4A RPLP0 CLCA2 CTNNAL1 ARPC1B NECTIN1 SLC38A2

Study: GSE93758
